Organism: Homo sapiens
Source: Harmonizome dataset LINCS L1000 CMAP Signatures of Differentially Expressed Genes for Small Molecules
Set type: small molecule perturbation
Association: gene-small molecule associations by differential expression of gene following small molecule perturbation
Measurement: gene expression by L1000 assay

Increased expression (170):
1060P11.3, A2M, ACKR3, ADAMDEC1, ADM, AHSP, ALDOC, APLP2, APOD, ARL6IP1, ARPP19, ATF3, ATP6V0B, AZU1, BAG3, BCL11A, BLK, BRD2, BSG, CA1, CA4, CADM1, CALD1, CAMK2N1, CCN5,
CCNJ, CD36, CD52, CD74, CD9, CD99, CDH1, CDK5R1, CDKN1A, CELF2, CLDN5, CLIC5, COQ8A, CRABP1, CSTA, CTSL, CXCL14, CXCL8, CXCR4, DDIT4, E2F2, EFHD1, ELANE, EMP1, F11R,
FLI1, FN1, FOS, GADD45B, GAL, GCG, GLS, GMPR, GPM6B, GPNMB, GSN, H1-2, H2AC6, H2AC8, H2BC12, H2BC12L, H2BC21, H2BC8, H2BC9, H3C10, HBD, HHEX, HLA-B, HSP90AA1, HSP90AB1,
HSPA1A, ID2, ID3, IDO1, IGFBP5, IGSF1, INSM1, IQGAP1, JAG1, KCNN2, KDM3A, KLF10, KLF13, KLF6, KLHL24, KRT14, KRT23, KRT5, KRT6A, KRT6B, LAPTM5, LBH, LTB, LUZP1, MAFB,
MARCKSL1, MCOLN1, MMP12, MMP9, MS4A12, MSX1, NDRG1, NPIPB3, NRGN, NTRK2, OLFM1, PCDH9, PDE2A, PELI1, PHACTR1, PLVAP, PMAIP1, PPM1B, PPP1R16B, PRDM2, PRG2, PRNP, PRTN3, PTCH1, PTGER4,
RAB14, RAP2A, RGCC, RHAG, RNF11, RTN1, RUNX3, RYBP, S100A8, S1PR1, SCGB1D2, SCGB2A2, SDC2, SELENOP, SERINC5, SERPINF1, SFN, SI, SLAMF7, SLC25A36, SLC2A3, SMIM7, SNN, SOX4, SPARCL1,
SPON1, TACC1, TCF3, TFF3, TGFBR2, TIE1, TIMP3, TP53BP2, TRIM36, TSC22D3, TSPAN7, TUBA1A, TUBB2A, TXNIP, USP7, VAMP1, WDR47, WT1, YKT6, ZNF91

Decreased expression (244):
UBE3C, TRIM16, FBP1, PFKP, MRPS33, TYMS, SERPINB6, RXYLT1, DUS1L, EMG1, COA3, TMEM176B, COPS7A, IGFBP6, PITX1, PAAF1, MRPL3, NUP88, PLSCR1, THTPA, ELF3, ETV5, MGLL, ATG7, RAD51C,
POP5, TSPAN8, PTGS1, LRP10, DESI1, WDR77, RWDD2B, ETNK1, C1RL, PCYT2, RUVBL2, TMEM223, ECHDC1, TGM2, BASP1, CTPS1, RBPMS, PPFIBP2, SERPINB1, KDELR3, HAUS4, SLC7A1, AKR1C3, NIPSNAP1, GOLGA8A,
PLAT, GEMIN6, OXA1L, EXOSC4, PYROXD1, COPS6, ORMDL2, EGFR, ICA1, POP4, TP53BP1, TRIOBP, MRPS16, SLC16A3, TAF10, S100P, ABCE1, STAMBP, STUB1, KRT18, PFAS, MANSC1, ELOVL6, IMPDH2, PDLIM4,
SPAG4, NDUFA3, ARFIP2, TMEM176A, NUP210, TIMM9, PLSCR3, TNFSF10, MATN2, ATR, PNKP, KRT7, TPGS2, OAS1, TOM1L1, FADS1, TRAPPC12, MAPK13, ASL, SLC2A10, ALG8, CLGN, SPATS2L, ENOSF1, XBP1,
UMPS, IMPA2, NMI, PILRB, PTGES, N4BP2L2, UCHL5, BDH1, ALG6, PMS1, FNDC3B, C6orf120, GOLGA8B, IFRD2, GTPBP8, FOLR1, FKBP11, BAG2, PCLAF, SCNN1A, PRORP, ERBB3, IFITM3, PPP2R3C, ATF6,
PNMA2, STRA13, OXLD1, TCN1, SNAPC5, ASCC3, TSEN2, GSTK1, ZYX, AKR1B1, WFDC2, SLC37A4, BEX3, ACSF2, MYCBP, SPATA20, RPA3, DRAM1, EHBP1, COG2, MEIS1, P4HTM, CEBPA, ALG5, DENND2D,
MET, B9D1, LRBA, PPARG, PSMG1, DEFB1, UQCR10, CDC25B, LGALS3BP, AK2, MS4A6A, PLBD1, TYMP, SLC25A11, KIAA0485, NME4, TOX, POLD4, HPF1, MSLN, SLC25A15, HSD11B1, ANXA10, CBS, TNFRSF10B,
GSTT2, GALE, POLR3K, SCG5, MSRB1, SRPRB, ZNF692, MYOF, COMT, LOXL1, MRPL12, MECOM, TLCD3A, HEATR1, GALNT7, NDUFAF1, NME1, SRRD, C2CD5, SVIL, GCAT, LSM6, CDK5RAP3, SLC38A10, CPD,
ACO1, MPV17, LIG1, TCF12, ABLIM1, NEAT1, SPG11, SULT1C2, AKAP10, SLC4A4, VWA8, TRIP6, GATM, CCDC90B, ABCC3, FAM216A, SEL1L3, POLE2, RPS11, GMPPB, ADGRE5, TMEM126B, TARBP1, ALDH3A2, NDUFAF3,
SLC25A13, DDT, ZDHHC6, SHMT1, PTX3, ERGIC2, RPS27L, DDB2, MRPS35, HDDC2, FBXO9, GCDH, PROM1, TPCN1, SKIC2, KLK11, MEIS3P1, MPRIP, CNPY2

Gene list: BRD-K84203638_4-[(1-methyl-2-oxo-1,2-dihydroquinolin-4-yl)oxy]-N-(4-methylpyridin-2-yl)butanamide_HT29_24.0_h_10.0_um
